# CPC015 HT29 6H-amsacrine-10.0

Organism: Homo sapiens
Source: Enrichr library LINCS L1000 Chem Pert
Set type: genes differentially expressed after treatment with a drug or compound
Resource: https://clue.io/

Up-regulated or higher (45):
- AAK1 (AP2 associated kinase 1)
- AK1 (adenylate kinase 1)
- ANGPT2 (angiopoietin 2)
- ANXA11 (annexin A11)
- ARHGEF3 (Rho guanine nucleotide exchange factor 3)
- ASGR1 (asialoglycoprotein receptor 1)
- ATP1B1 (ATPase Na+/K+ transporting subunit beta 1)
- ATXN2L (ataxin 2 like)
- AUP1 (AUP1 lipid droplet regulating VLDL assembly factor)
- CCHCR1 (coiled-coil alpha-helical rod protein 1)
- CERS4 (ceramide synthase 4)
- DCAF11 (DDB1 and CUL4 associated factor 11)
- DSN1 (DSN1 component of MIS12 kinetochore complex)
- FAM120A (family with sequence similarity 120 member A)
- FGA (fibrinogen alpha chain)
- HAX1 (HCLS1 associated protein X-1)
- HLF (HLF transcription factor, PAR bZIP family member)
- HLTF (helicase like transcription factor)
- HNRNPA3 (heterogeneous nuclear ribonucleoprotein A3)
- HUNK (hormonally up-regulated Neu-associated kinase)
- HUS1 (HUS1 checkpoint clamp component)
- IGFBP1 (insulin like growth factor binding protein 1)
- ITGB3BP (integrin subunit beta 3 binding protein)
- ITGB4 (integrin subunit beta 4)
- ITIH4 (inter-alpha-trypsin inhibitor heavy chain 4)
- JUN (Jun proto-oncogene, AP-1 transcription factor subunit)
- KCND3 (potassium voltage-gated channel subfamily D member 3)
- KCNJ12 (potassium inwardly rectifying channel subfamily J member 12)
- LGALS3BP (galectin 3 binding protein)
- LHCGR (luteinizing hormone/choriogonadotropin receptor)
- MAPRE3 (microtubule associated protein RP/EB family member 3)
- NOX1 (NADPH oxidase 1)
- NPAS2 (neuronal PAS domain protein 2)
- NR0B1 (nuclear receptor subfamily 0 group B member 1)
- OAT (ornithine aminotransferase)
- OR2J3 (olfactory receptor family 2 subfamily J member 3)
- PPFIBP2 (PPFIB scaffold protein 2)
- PPIA (peptidylprolyl isomerase A)
- RASA3 (RAS p21 protein activator 3)
- RTN3 (reticulon 3)
- SYK (spleen associated tyrosine kinase)
- TAF4 (TATA-box binding protein associated factor 4)
- TCF12 (transcription factor 12)
- TG (thyroglobulin)
- TUBB6 (tubulin beta 6 class V)

Down-regulated or lower (67):
ABCC8, ANAPC5, ARHGDIB, ARID3B, ASB1, ATP5MJ, AZGP1, BAD, BLMH, BTN3A1, CACNA1I, CAMK2B, CAPN6, CCL19, CD33, CD47, CD84, CDC42EP1, CDKL5, CFLAR, CHIC2, COL19A1, COMT, COQ8A, DAXX,
DEFB1, DENR, EGFR, EIF2B3, ERG28, FAM50A, FBLN2, FBXO11, GFAP, GPATCH3, GPR25, GTF2A1, HESX1, HGF, HROB, IL17RB, ITGB5, ITIH3, KAT7, LLPH, MAU2, MYL9, MYO10, NALF2, NPC1,
NPRL2, NPY4R, NQO2, OXCT1, PCM1, PHKG2, PLCB3, PTK2B, RPN1, SMNDC1, SOX11, SPAG7, SRC, TFDP1, TLR5, TMCO1, ZNF10
